Organism: Homo sapiens
Source: Enrichr library LINCS L1000 Chem Pert
Set type: genes differentially expressed after treatment with a drug or compound
Resource: https://clue.io/

Up-regulated or higher (127):
ABCA4, ADA, ADAMTS8, ADCY9, AFM, AKAP1, ALDH3B1, AMELY, ANXA2P1, ANXA2P2, AP2S1, APMAP, APOA1, ARID1A, ARID4A, ARID4B, ARL2BP, ARNT2, ASMT, ATP6V0E1, ATP6V1E1, B3GALT2, BAIAP2, BBS10, BEND5,
BRAP, C6orf62, CALU, CAND1, CASP10, CCNC, CD40, CDC14B, CDC42BPA, CEACAM5, CEP135, CEP97, CHCHD7, CREBBP, CREBZF, CRLF3, CTRB2, CTTN, CYP2A7, DCTN5, DCUN1D4, DNAH9, DNAJA2, EED, EHD1,
ELK1, ELK4, ELL, ENPP1, EPB41L1, EPHA7, EPM2AIP1, EPN1, ERBIN, EYA2, FAM174B, FAM184A, FERMT2, FGFR2, FZD1, GAPDH, GLO1, GLUL, GNAT1, GORASP2, GRK5, GSK3A, HDGFL3, HFE, HLA-DRA,
HLF, HSPA8, IFNA2, IGF1R, IGFBP1, IGFBP2, ITGB3, ITGBL1, KCNF1, KIRREL1, L1CAM, MIR9-1HG, MRM1, NEDD4L, NFX1, NOL3, NOX4, NPBWR2, NR1H2, NR2F6, PIK3C3, PIK3CA, PMP22, PMPCA, PNKP,
PNLIPRP2, PPAN, PPARD, PPP2R5E, PRDX3, PROS1, QTGAL, RARB, RASGRF1, RFXANK, RRP12, SCAND1, SCYL3, SLC66A2, SPAG7, ST3GAL6, SYK, TENT4A, TMEM230, TMEM97, TSKU, UBTD1, UTP25, WIPF2, ZNF10,
ZNF274, ZNF507

Down-regulated or lower (100):
- LHCGR (luteinizing hormone/choriogonadotropin receptor)
- OR10J1 (olfactory receptor family 10 subfamily J member 1)
- EIF1AX (eukaryotic translation initiation factor 1A X-linked)
- RASGRP2 (RAS guanyl releasing protein 2)
- ARID4B (AT-rich interaction domain 4B)
- PEX11A (peroxisomal biogenesis factor 11 alpha)
- MVB12B (multivesicular body subunit 12B)
- TCAF1 (TRPM8 channel associated factor 1)
- JPT2 (Jupiter microtubule associated homolog 2)
- PLEKHH3 (pleckstrin homology, MyTH4 and FERM domain containing H3)
- PYCR3 (pyrroline-5-carboxylate reductase 3)
- TM9SF1 (transmembrane 9 superfamily member 1)
- COMMD8 (COMM domain containing 8)
- EFCAB11 (EF-hand calcium binding domain 11)
- HOXB8 (homeobox B8)
- C1GALT1 (core 1 synthase, glycoprotein-N-acetylgalactosamine 3-beta-galactosyltransferase 1)
- TBC1D1 (TBC1 domain family member 1)
- VAMP4 (vesicle associated membrane protein 4)
- SIGLEC8 (sialic acid binding Ig like lectin 8)
- INVS (inversin)
- PTPRO (protein tyrosine phosphatase receptor type O)
- ABCA8 (ATP binding cassette subfamily A member 8)
- EPAS1 (endothelial PAS domain protein 1)
- ADAM23 (ADAM metallopeptidase domain 23)
- KCND3 (potassium voltage-gated channel subfamily D member 3)
- CTBP2 (C-terminal binding protein 2)
- PKP3 (plakophilin 3)
- PROM1 (prominin 1)
- PRLH (prolactin releasing hormone)
- CRCP (CGRP receptor component)
- NPHS1 (NPHS1 adhesion molecule, nephrin)
- KEAP1 (kelch like ECH associated protein 1)
- RNF34 (ring finger protein 34)
- CLEC1B (C-type lectin domain family 1 member B)
- DHDDS (dehydrodolichyl diphosphate synthase subunit)
- CD55 (CD55 molecule (Cromer blood group))
- KIAA0319L (KIAA0319 like)
- FERMT2 (FERM domain containing kindlin 2)
- ZNF821 (zinc finger protein 821)
- ASAP3 (ArfGAP with SH3 domain, ankyrin repeat and PH domain 3)
- LAMB4 (laminin subunit beta 4)
- MAGOHB (mago homolog B, exon junction complex subunit)
- ABI2 (abl interactor 2)
- IL17RB (interleukin 17 receptor B)
- TDRD3 (tudor domain containing 3)
- IFT122 (intraflagellar transport 122)
- FOXC2 (forkhead box C2)
- RBM8A (RNA binding motif protein 8A)
- ZMIZ1 (zinc finger MIZ-type containing 1)
- TCF3 (transcription factor 3)
- CAPRIN1 (cell cycle associated protein 1)
- MEAK7 (MTOR associated protein MEAK7)
- TMEM74B (transmembrane protein 74B)
- TERF1 (telomeric repeat binding factor 1)
- NPHS2 (NPHS2 stomatin family member, podocin)
- ALDOA (aldolase, fructose-bisphosphate A)
- DNM1L (dynamin 1L)
- PPP4C (protein phosphatase 4 catalytic subunit)
- NTRK2 (neurotrophic receptor tyrosine kinase 2)
- NUP98 (nucleoporin 98 and 96 precursor)
- KLK2 (kallikrein related peptidase 2)
- CTSZ (cathepsin Z)
- COX16 (cytochrome c oxidase assembly factor COX16)
- ATG12 (autophagy related 12)
- EVA1B (eva-1 homolog B)
- GAPDH (glyceraldehyde-3-phosphate dehydrogenase)
- ATP6V0A1 (ATPase H+ transporting V0 subunit a1)
- ECPAS (Ecm29 proteasome adaptor and scaffold)
- WDR83OS (WD repeat domain 83 opposite strand)
- E2F1 (E2F transcription factor 1)
- AKR1C3 (aldo-keto reductase family 1 member C3)
- LDLRAP1 (low density lipoprotein receptor adaptor protein 1)
- CCDC30 (coiled-coil domain containing 30)
- PTCD1 (pentatricopeptide repeat domain 1)
- ANGEL2 (angel homolog 2)
- IFT81 (intraflagellar transport 81)
- LILRB2 (leukocyte immunoglobulin like receptor B2)
- LSM5 (LSM5 homolog, U6 small nuclear RNA and mRNA degradation associated)
- COX7A2 (cytochrome c oxidase subunit 7A2)
- TALDO1 (transaldolase 1)
- MAP1LC3C (microtubule associated protein 1 light chain 3 gamma)
- ALDH9A1 (aldehyde dehydrogenase 9 family member A1)
- DMD (dystrophin)
- PPP2R5D (protein phosphatase 2 regulatory subunit B'delta)
- APRT (adenine phosphoribosyltransferase)
- CYBB (cytochrome b-245 beta chain)
- LRTM1 (leucine rich repeat transmembrane protein 1)
- TF (transferrin)
- PTMA (prothymosin alpha)
- SLC19A4P (solute carrier family 19 member 4, pseudogene)
- SPICE1 (spindle and centriole associated protein 1)
- PRDX6 (peroxiredoxin 6)
- KIAA0509
- BRD4 (bromodomain containing 4)
- NRXN2 (neurexin 2)
- JADE2 (jade family PHD finger 2)
- C13ORF41
- TANC2 (tetratricopeptide repeat, ankyrin repeat and coiled-coil containing 2)
- PPAT (phosphoribosyl pyrophosphate amidotransferase)
- CTSS (cathepsin S)

Gene set: CPC014 SKB 24H-hy-11068-10.0
